Organism: Homo sapiens
Source: Harmonizome dataset Tahoe Therapeutics Tahoe 100M Perturbation Atlas
Set type: drug perturbation
Association: gene-drug perturbation associations by differential expression of gene following drug perturbation
Measurement: gene expression by RNA-seq

Increased expression (100):
PSD3 DST ERRFI1 CAPRIN2 MACF1 PODXL TM4SF1 BCAR3 SLC4A7 TXNRD1 ASAP1 FMNL2 SLC20A1 THSD4 MYH9 TSC22D1 IMMP2L RAB27B ASAP2 ADARB1 NPM1 KCNMA1 HIVEP3 EMP1 SDCCAG8
APP ARHGAP5 DYNC1H1 AGAP1 FLNB GBE1 UPP1 PYGL EXOC4 WWTR1 TRIP12 NAV2 IL1RAPL1 FNIP1 HSPA8 GPAT3 BIRC2 STAT1 PYGB LOXL2 RERE CMIP AHNAK2 PRELID2 ZMYND8
ZEB1 PDE10A USP34 HNRNPA2B1 PPFIA4 RGS4 ANKRD36 ANGPTL4 MLPH AHNAK CDCP1 SPTAN1 CSMD3 COL6A3 FNDC3B YEATS2 ZMIZ1 DOCK11 FERMT1 ADAM17 DNER GYS1 CDC42BPA BZW1 TBC1D22A
SERPINB6 RABGEF1 CEP170 EHBP1 SRGAP1 DNTTIP1 PDE4D PLEC ZBTB38 TFPI MYSM1 STX1A BNIP3L KLC1 TAF1 BCL2L1 SQSTM1 NT5E DENND1A CAPN2 STXBP5 NGLY1 FER MYO10 CTTN

Decreased expression (100):
GAPDH, VIM, TMSB10, MT2A, PTMA, FTL, ERO1A, HSP90AA1, HSP90B1, POTEF, HMGA1, GPRC5A, RPS19, TXNIP, FTH1, NUCKS1, MT1E, LOC112694756, NFAT5, TNFRSF6B, P4HB, PKM, HLA-B, RPS8, YBX1,
TP63, ACTG1, MAP1LC3B, RAB7A, RPS6, PFN1, RPL35A, RPL23, RPL12, ZNF292, DLG1, RPL36, S100A9, PABPC1, RPL28, RPL8, TPI1, MT1X, HSPA5, PDIA3, ENO1, WSB1, IFITM1, LDHA, PHLDA1,
HLA-A, B2M, RPLP1, SEPTIN7, TOP2A, TMSB4X, ZFP36L1, KTN1, ENO2, WDR45B, TSC22D2, RPLP2, BSG, TMEM123, SPAG9, P4HA1, EGR1, WASF2, NFKBIA, CNOT1, HSPD1, WAC, SRGN, EIF1, ARID4B,
FXR1, SMC4, PGK1, SEMA3C, GNAS, KHDRBS1, GNPDA1, KMT2E, NUP58, SERPINE1, RACK1, PCBP2, CCNL1, RLF, FOSL1, ZNF207, HSP90AB1, GARS1, DEK, ASTN2, RPL35, NPEPPS, TIMP2, ARIH1, EEF2

Set: Larotrectinib sulfate_MIA PaCa-2
Larotrectinib sulfate perturbation in MIA PaCa-2 cell line (Tahoe Therapeutics)
